# Met-Enkephalinrgl

Organism: Homo sapiens
Source: Enrichr library LINCS L1000 Chem Pert Consensus Sigs
Set type: genes differentially expressed after treatment with a drug or compound
Resource: https://maayanlab.cloud/sigcom-lincs/#/Download

Up-regulated or higher (248):
APOA2, CLDN1, AHSG, PFKL, MYO5C, MNDA, ASGR1, NPDC1, ID4, PTPRZ1, AHSP, SERPINA1, PLK2, BLVRB, SLC6A1, PPP2CB, HLA-DPA1, UGP2, KCNJ16, MMP10, FABP7, SLC39A14, EIF5A, NINJ1, KLK5,
SORBS1, NELL2, VTN, KAZN, ARG1, PAX6, TARP, NPTXR, HLA-DPB1, NUBPL, HHEX, VPREB1, EPPK1, ACAT2, PADI2, BEX1, AZGP1, MET, PGAM1, ACTN1, CHMP6, SCRIB, PKP2, MBOAT7, SERPINB1,
COL3A1, PRG2, DHCR24, NRN1, DIRAS2, TGFB1, RUNX1, MOAP1, CLTB, C1QB, SORD, VSNL1, SERPING1, SLC7A5, YME1L1, CD93, LYZ, ELOVL2, MACF1, SLC17A6, KLHL21, SYT1, IKZF1, MT1X, CDKN2A,
MT1F, PUF60, AMBP, OLFML3, FUT8, KRT8, MT2A, MXRA5, MPO, PXDN, LAP3, CST3, GRIA1, PCNA, NLGN4X, LASP1, DNMT3B, MT1HL1, ELANE, ZNF165, APOBEC3A, TUBA4A, ZC3H13, PYCARD, SIRT3,
CXADR, SPARCL1, PMP2, GRPEL1, SLC2A3, QPRT, THY1, NAP1L2, NRXN1, IRX5, TENT5A, GNA15, INSR, PSPH, SERPINC1, SNRPB, ZBED2, CLU, PLVAP, MARCKSL1, CCK, SYNGR1, TPM4, KLK7, MYOF,
FCGBP, SORL1, AGT, DLG5, NPTX2, CA2, SUMO3, MMP3, SELENOP, GLUL, NHERF1, DMD, IFITM2, STON1, DSP, SH3GL2, KRT19, PVALB, LST1, KRT18, PRPSAP1, RAB25, MAFB, TAGLN, CRK,
RNF128, RCN1, HACD3, GLDC, PRDX2, GAD1, CRISPLD2, SERPINI1, ESR1, TCFL5, MT1G, CASP10, ABCG2, SYBU, JADE2, PAK1, EAPP, MT1E, MBIP, SCG3, NEFH, RAP1GAP2, COL1A2, INHBB, NPTX1,
APOA1, UST, PLS3, HAT1, S100A12, MT1H, CASP2, TSEN34, CYBB, ANXA9, SUB1, CACNA1A, CLEC11A, CDH1, VAMP1, CFD, KRT23, IFRD2, DNTT, NKX2-2, FBXO11, VAMP5, TGFBR2, SULT1A2, IL1R2,
AZU1, SPTSSA, RNASE2, SULT1A1, CRYBG1, PTPRN2, HMGCS1, EPCAM, CNN1, CALCB, SRP54, STMN2, ASGR2, HLF, CORO2A, CXCL9, MZB1, CCN2, KCNK12, SMC1A, ITIH2, CDS2, MICAL2, IFITM3, ZG16,
SNAP25, ACKR1, CX3CR1, APOBEC3B, NKG7, OLFM1, RASGRP2, CANT1, HNRNPM, IGFBP1, CD59, SLC30A1, BID, ENOPH1, MATN2, TF, LGALS3, APOB, ATP6V1D, TCEAL2, SPTBN1, IGF2BP3, CXCL12

Down-regulated or lower (247):
ABCC4, ABCG1, ABLIM1, ACP5, ADGRF5, ADGRG6, ADGRL2, AKR7A2, AKT3, ALDH1A2, ALDH1A3, ALDH2, ALDH3A2, ALX1, AMIGO2, ANK2, ARL6IP5, ATF3, ATP2B1, ATP5F1E, ATP8A1, AVPI1, BAD, BCHE, BCL2A1,
BIRC3, BPIFA1, C2CD2, C5AR1, CAPN3, CASP3, CCL20, CCNG1, CD164, CD52, CD83, CENPU, CHP1, CHRNA3, CKAP4, CLGN, CLIC5, COL4A3, COLEC12, CPM, CTSK, CXCL1, CXCL2, CXCL3, CXCL8,
CYP1B1, CYP4B1, DAB2, DDR2, DDX60, DLK1, DMBT1, DOCK4, DPYD, DPYSL2, EFHC2, EGFL6, EMX2, EYA1, FABP4, FADS1, FBN1, FBN2, FKBP11, FLRT2, FMO1, FXYD3, G6PD, GANAB, GATA6,
GATM, GDF15, GEM, GNAS, GNG11, GOLM1, GPNMB, GREM1, GUCY1A1, GUSB, HERC6, HEY1, HMG20B, HNMT, HOPX, HOXC10, HOXC6, HPGD, ICA1, ID1, IDE, IFI44, IFI44L, IFI6, IFIT1,
IFT57, IL13RA2, IL32, IL6, IL7R, INPP4B, ISG20, KCNS3, KDM3A, KDM5D, KLF4, KLHL24, KYNU, LAMP3, LARP6, LDHB, LHFPL2, LIMCH1, LPAR1, LPL, LRP12, LYN, MAF, MAGEA12, MAGEA3,
MAGEA6, MAP7, MCOLN1, MECOM, MEIS2, MEOX2, MFSD12, MITF, MLF1, MLLT11, MLLT3, MN1, MOXD1, MSLN, MX1, MX2, MYCN, MYO5A, NETO2, NFATC3, NNAT, NNMT, NOP53, NOX4, NPL,
NRP1, NUPR1, NUSAP1, OAS1, OAS2, OPTN, OSBPL8, OXA1L, PAPSS2, PCK1, PCOLCE2, PDE10A, PDGFC, PEG10, PENK, PFDN5, PHOX2B, PLA1A, PLAAT3, PLAT, PLCL1, PLEKHA1, PLEKHA5, PLTP, PMEPA1,
PMP22, PNKP, POLR1D, POPDC3, PPARG, PPIB, PRAME, PRKACB, PRKAR2B, PRKCB, PRKCQ, PRKD3, PSIP1, PTX3, QPCT, RBM34, RBP4, RELB, RGL1, RGS10, RHOBTB1, RNASE1, ROBO1, RPRD2, RRAGD,
S100A2, SCD5, SCGB1A1, SEMA3C, SERPINE2, SFTPA2, SFTPB, SFTPC, SGCE, SGK1, SH3BGRL, SIX2, SLC3A1, SLC6A8, SLC7A7, SLCO3A1, SMYD3, SOBP, SOD3, SPART, SPIB, SPP1, SYNM, TCEAL9, TCF12,
TCIM, TGM2, TLE4, TLR4, TMEM45A, TNFAIP3, TNFAIP8, TNFRSF11B, TOX, TPPP3, TRIB2, TSPAN1, TSPYL5, TWIST1, TYRP1, UCHL1, UQCR11, VIM, ZFPM2, ZNF532, ZNF586, ZWILCH
